Organism: Homo sapiens
Source: Enrichr library L1000 Kinase and GPCR Perturbations
Set type: genes differentially expressed after knockdown, knockout, mutation or overexpression of the named gene
Resource: https://clue.io/

Up-regulated or higher (300):
ABCA6, ABI3BP, ACE, ACR, ANGEL1, ANK2, AP3B2, AP5Z1, ARHGAP26, ARHGAP28, ARHGAP6, ART3, ASCL2, ASCL3, ATP2B3, ATPAF2, ATXN3L, AVPR1A, B3GALT5, BBS9, BCORL1, BHMT2, BLZF1, BTBD7, BTRC,
C2CD3, CA6, CACNA1G, CADM1, CARD14, CASP10, CBLB, CCR3, CCZ1, CD22, CDC42EP4, CDK17, CDX2, CEP164, CERNA1, CES1, CFAP74, CHRNB4, CHRND, CHRNG, CLCN4, CPEB3, CRLF2, CSF1, CSN2,
CYTH3, DAXX, DCAF6, DCC, DDR1, DDR1-DT, DLX4, DLX6, DNAH17, DNAH2, DOCK6, DOCK9, DOT1L, DRD4, DRICH1, DUSP21, DUSP7, EIF2S2, ELOB, EMSY, EPHA3, EXTL1, FAM204A, FANCE, FCGR1A,
FGD1, FGF18, FGF20, FGF8, FLJ20712, FOXD3, FOXG1, FSTL4, GABRA4, GABRR1, GAPDH, GARNL3, GBX1, GCM1, GCM2, GDAP2, GEM, GLP2R, GLRA1, GNAT2, GPN2, GPR50, GPX5, GRAP, GRIP1,
GRM7, GRM8, GSDMB, GTF3C5, H2AC18, H2AP, HAUS7, HCN4, HCRTR2, HDLBP, HERC2P3, HES2, HESX1, HLA-DRB4, HPSE, IFNA1, IFNA2, IFNW1, IGKV4-1, IKBKB, IKZF2, IL11, IL3, IL36A, IL4,
IMPG1, INSIG1, IQCE, ITGA2B, ITGA9, JAG1, JCHAIN, KCNA1, KCNK13, KCNMB3, KCNQ2, KDM5A, KIF24, KIR3DL1, KLHL35, KNL1, KPNA6, KRT35, KRTAP2-4, LAD1, LCP1, LIMS2, LIMS3, LINC00474, LINC00837,
LOC100130331, LOC100130741, LOC100170939, LRAT, LRRC3, LRTM1, MAGEB4, MAGEL2, MAP3K20, MAPK7, MAU2, MC3R, MEG3, MGC2889, MICOS10P1, MLL4, MORC1, MPIG6B, MROH9, MRPL22, MTHFD2, MTNAP1, MTO1, MUSK, MYF6,
MYOC, MYT1, N4BP1, NCR2, NEURL1, NEUROD4, NEUROG3, NFATC1, NKIRAS2, NOP16, NOSIP, NPAS2, NPHP1, NPVF, OPRM1, OR1E1, OR2F2, OR2J2, OR2J3, OR6A2, PAK1, PAPOLB, PAPPA2, PAX1, PBOV1,
PBRM1, PDE6A, PDE7B, PHF14, PHGDH, PIGK, PIK3C3, PIP5K1C, PKD2L2, PKNOX1, PLA2G2E, PLEKHG3, PLXNB2, PMCHL1, POU3F3, PPP4R2, PRDM10, PRDM5, PRKAB2, PRR34, PURG, RAPGEF3, RBM26, REPS2, RFX3,
RNF17, RPGR, RPL24, RPS20, RPS3A, RPS5, RYBP, SDK2, SEC14L3, SERPINA3, SFSWAP, SGCD, SIK3, SLC25A21, SLC48A1, SLC52A1, SLC6A9, SMAD5-AS1, SMAD7, SMIM14, SMNDC1, SNTG2, SOCS1, SQSTM1, SSUH2,
ST3GAL5, ST8SIA2, ST8SIA3, STUM, SUGP1, TACC2, TACR1, TAF5, TAS2R16, TAS2R3, TECTA, TEX12, TFAP2A, TFE3, THAP9, TMEM143, TMOD2, TNNI3K, TNR, TP53AIP1, TP63, TPM2, TPP2, TRAF3IP2, TRAFD1,
TRPC4, TRPC5, TSBP1, TTLL5, UGT8, USP22, UTF1, VAC14, WDR25, WDR45, WNT11, WRNIP1, XCR1, YIPF4, ZBTB6, ZC3H12A, ZFP69B, ZMAT4, ZMYM1, ZNF135, ZNF280A, ZNF518A, ZNF701, ZNF710, ZNF81

Down-regulated or lower (300):
ABCA7, ACOT11, ACTR1B, ADAM18, ADAM20, ADAMTS13, ADGRE1, ADISSP, AGPAT3, AK4, AKT2, ALKBH4, ALOX12B, AMFR, AP4S1, APH1B, ARR3, ARSD, ARSF, ASIC1, ASMT, ATF6B, ATF7, B4GALT1, BAD,
BMP3, BOK, BUB1, C1orf116, C2orf72, C3orf52, CACTIN, CADM4, CCDC181, CCT8L2, CD28, CDC45, CDK13, CDK2, CFAP68, CIAO1, CLSTN1, CMA1, CNGB3, COG2, CPLX2, CPSF1, CRACDL, CRB1, CRYBB2,
CT62, CYP2R1, DBP, DCAF1, DCAF13, DCLK2, DNAAF8, DNAI2, DNPEP, DONSON, DPP6, DUS4L, DYRK1A, DYRK1B, DZIP3, EEF1A1, EFS, EP300, ETV3, EWSR1, EXOSC2, EXOSC9, F2RL3, FABP5, FAM153A,
FAM66D, FANCA, FANCI, FASTKD2, FBXL8, FBXO41, FLJ21369, FNTB, FUT5, GDNF, GEMIN7, GLB1, GLP1R, GOLGA1, GOLGA2, GOLGA8G, GP5, GP6, GPD2, GPR162, GPR31, GPRIN2, GRTP1, GUCA1B, GUF1,
H1-1, H4C13, HDAC6, HFE, HLCS, HMG20B, HNF1A, HNRNPA0, HNRNPUL2, HOXA2, HOXA3, HPRT1, HRK, HSD17B3, HUWE1, ICMT, ID2B, IFNA10, IL36RN, IL5RA, IMPG2, INSL4, INTS3, IPO8, IQCC,
JPH2, KCNA4, KCNJ14, KCNQ3, KLF12, KRT19P2, KRT32, L2HGDH, LAMA1, LATS1, LBR, LCE2B, LIMD1, LINC00328, LOC100287590, LOC100288594, LOC400084, LOC440434, LOC729799, LRCH4, LTBP3, LY6G5C, MAP1A, MAPK11, MAPK8,
MBOAT7, MCM3AP, MDC1, MEX3D, MGAT4A, MIF, MIS18A, MLLT10, MLXIPL, MRM1, MRPL28, MSH3, MSH6, MT1F, MTA2, MTCL2, MYO15A, N4BP2L2-IT2, NAALADL1, NEU3, NF2, NIN, NOL12, NOS3, NPHP4,
NPY2R, NT5DC2, NTN3, NUDCD3, NUP188, NUP205, OCRL, ODF1, OGG1, OLAH, OR2H2, OR2S2, OR52A1, OSM, OTUB1, PAOX, PARP1, PCDHB1, PDCD1, PHC3, PHLPP2, PIN1, PITPNA, PLEKHH3, PLK3,
PLSCR3, PMS2P2, POLD1, POLG, POLR2D, POM121, PPARA, PPIA, PPP2R3C, PPP2R5A, PPP4R3A, PRAMEF11, PRKACG, PRKAG2, PRPF39, PRR14L, PSPN, QPCTL, R3HDM4, RAB3D, RAE1, RBBP4, RDX, REM1, RFC2,
RFC3, RGSL1, RNPEPL1, RPL10, RPL13A, RPL17, RPL23, RPL23A, RPL3, RPL32, RPLP0, RPS10, RPS13, RPS16, RPS18, RPS2, RPS3, RPS6, RRM1, SBF1, SCAMP1, SCIN, SCP2, SFT2D2, SLC34A1,
SLC66A3, SOCS3, SON, SP140, SPG21, SPPL2B, SPTB, SUPT6H, SUV39H1, SUZ12, TAAR5, TAF1, TBX10, TCL6, TCP11, TEDAR, TEDC2, THAP3, THAP7, TMED10, TMEM151B, TMEM214, TNFRSF4, TOR1AIP1, TP53,
TRADD, TRAM2, TRAPPC14, TRIM10, TSC22D2, TSPOAP1, TUB, TUBA8, UBE2H, UCP3, USP27X, USP34, VAV1, VPS53, VWA8, WDR33, XRCC6, ZBP1, ZDHHC6, ZMYND10, ZNF280B, ZNF343, ZNF460, ZNF484, ZSWIM1

Gene list: MAP2K4 knockdown 96h PC3
